Set: Acetonitrile
Species: Homo sapiens
Database: Enrichr library LINCS L1000 Chem Pert Consensus Sigs
Set type: genes differentially expressed after treatment with a drug or compound
Resource: https://maayanlab.cloud/sigcom-lincs/#/Download

Up-regulated or higher (242):
RAMP1, DYNLL1, PTPRCAP, NFIB, FIS1, STK10, ARHGDIB, SOX11, MKI67, TENM1, NUP85, PEX11A, GATA3, MZB1, CES3, STIMATE, NDUFB11, CRIP2, ATP5IF1, KIF23, OLFM1, SHCBP1, VDR, MAP3K7CL, UQCRQ,
SEMA3F, CNIH1, PAPPA, GYPC, SVEP1, SLC35A5, SPINK2, MZT2A, CARTPT, EEF1D, WDTC1, CAMK2B, CXCL12, HERPUD1, HOXC6, FCGBP, TNC, MMP9, DDX5, ABCA12, ABCG2, ADH1B, DEFA5, CD27, ASCL1,
PAMR1, PCLAF, LGALS3, IGFBP6, DTL, HBB, HNRNPA2B1, TAGLN, MAB21L1, RAD23B, RBPMS, LSM5, METRN, CYBC1, LIMS1, ESR1, DAXX, CXCL14, GUSB, GNG12, PKIA, TSHR, TESC, HOPX, PRRG1,
SLC27A5, APOC1, DRAM1, LAX1, MALL, PLSCR3, CASP7, SPC25, SELENOW, CRLF1, CKS2, BASP1, ZKSCAN1, ARC, MREG, NASP, CSNK1A1, KRT1, CIAO3, CLCA1, CITED1, FKBP5, NAT1, TNFRSF17, TMT1A,
BRCA1, ZBTB16, ADAM9, AGTR1, FCRL2, DPY19L1, ITM2A, LOXL1, MAPK13, CLU, EPPK1, LRRN3, SRPX, TCN1, GM2A, OPHN1, CYP1A2, CD79B, A2M, IL6ST, AHNAK, NME4, P2RX5, CDSN, TXNDC15,
GPER1, PEAK1, C4BPA, NAP1L1, BPIFA1, WASHC4, GSTZ1, ALCAM, PGR, SLC30A1, KIF20A, DCPH1, CRK, EPHB2, STOM, PRG2, YWHAB, CASP10, SIRPA, PASK, PTPN13, IKBKE, TMEM230, SCYL3, NEK7,
COL3A1, KIF18A, NETO2, SFTPB, TG, IGF2BP3, TMEM243, ARG1, PCNA, NUP43, CD81, CPM, SNAP25, SERPINB4, NKX2-1, SEC62, DCLK1, POU2AF1, RPS27L, COL2A1, SPARC, ERGIC2, TSPAN4, HEG1, ADH5,
RPS17, RPS25, TEX10, SIL1, COXFA4, MPHOSPH8, GALNT6, DPP8, RGS5, CYP2A6, IGSF1, ELOB, SLAMF1, PRPH, EDEM1, PLS3, PIGF, CA12, EPS8, TPO, FKBP2, RETREG1, ECE1, RMI1, TCF7,
SLC30A3, SMYD2, PCSK5, NPY1R, FUCA1, GREB1, ATP5PD, LPAR1, MAST2, ZC3H13, ELOVL2, SERPINB3, RMND1, NCBP1, SSBP2, CNTNAP1, SCD5, ST6GAL1, ABCA3, MTUS1, AIP, LTBP2, CDC25A, TMEM204, SLC39A8,
CXCL2, CCL20, ATP12A, TCIM, MAB21L2, PAQR4, DSC1, RFTN1, TBCA, ZMAT3, CD320, ZNF586, TCOF1, SLC43A3, PDGFRL, EXOSC4, OGFOD3

Down-regulated or lower (245):
PCP4, CD40, SCGB2A1, CAPRIN2, ARG2, C1RL, CAPN2, IFI44L, BEX4, AKR1C3, KDELR3, JADE2, ITGAM, SERPINI1, RIN2, MAGEA3, TGFB1, CST3, CUEDC1, TLR4, MAF, GZMB, PDE9A, SST, GPD1L,
CITED2, OAS2, VLDLR, KLF11, ZEB2, RNF167, PPARG, SLC9D1, S100A8, KLF5, BICC1, TTC27, DEFB1, TM4SF1, HS3ST1, FXYD3, KDM7A, TMEM267, TXNDC9, ADRB2, KRT17, IFI35, BACE2, PPL, EPHX1,
TGFA, PFKL, PTPRE, CAMKK2, RBP4, CA2, CTSV, HERC5, VCAM1, CDA, FZD10, KRT6A, ZNF331, TNFAIP2, RNF19B, IFIT2, SCG5, PFKP, HDAC9, CDC42BPB, F13A1, DSP, DHCR24, RHOBTB3, STAP2,
KIF5C, PRKAR2B, TWIST1, PRR15L, PDE4B, IFIT5, ENPP2, ID4, RAB5C, SLC25A14, CTSK, KRT7, TCFL5, KRAS, IFI44, TMEM158, IRS2, CHN1, LYN, APOBEC3G, S100P, PGAM1, PLEKHM1, LYST, SIK1,
LPAR6, AHNAK2, PDP1, GSTA4, ODC1, GSTA1, SUPV3L1, MNDA, CLDN10, LAMB3, MCTP1, CCL4, ATP11B, NR1D2, SLC7A8, PITX1, APBB2, MBP, IFITM1, SNAI2, GPX3, CCN3, NAMPT, GRPEL1, NCOA1,
DYNC1I1, MMP7, ANPEP, C2CD2, RRS1, ALDH6A1, MN1, GABRP, IRF9, EXT1, PTGER4, LAP3, CCDC86, DLD, MXRA7, ENC1, CD9, PROM1, AHR, FAM117A, ST18, EPHA3, PRKCA, CLGN, IL1RN,
FAM107A, TGFBR3, ALOX5, GUCY1A1, RNF128, CKB, HMGCS1, ST6GALNAC2, EIF4G3, NUSAP1, CDC42EP3, HLA-DQA1, GATM, LYPD3, CX3CR1, FOSL2, IFIT1, CCL8, BST2, RGL1, IFI27, KRT23, CTSZ, NKX3-1, PNMA8A,
PIP5K1B, SELE, EFNB2, HERC6, USP18, ACAA1, SERPINB5, YBX3, TRIM29, NDRG1, PDLIM4, ID1, PRAME, IFRD2, FGL2, MAGEA6, ISG15, SH3GL2, CLTB, RCAN2, CEACAM1, JUNB, NR4A2, HP, IFIH1,
FMO1, RIPK4, ACP6, LMNA, COQ8A, MAMLD1, PPM1H, PERP, ALDH1A3, ACSM3, MIA3, AGAP1, LTF, S100A2, PARP12, CXCL11, DOK5, KRT5, PLEKHB1, KRT19, GPM6B, EXPH5, SRC, LAMC2, ITGB4,
ZFP36L1, P3H2, SLC4A4, INAVA, GABARAPL1, KLHL21, EGR2, MX1, AOC1, CHD7, CBS, GALNT3, STK26, EMP1, CPE, CDH1, KLF9, FXYD6, PHYH, CXCL10
